Set: CPC012 MCF7 6H-b5313-10.0
Species: Homo sapiens
Database: Enrichr library LINCS L1000 Chem Pert
Set type: genes differentially expressed after treatment with a drug or compound
Resource: https://clue.io/

Up-regulated or higher (11):
CTBP2, DPT, FAM149B1, IDUA, IL6ST, KLK13, PPP1R14B, TCF12, TM4SF1, XK, ZNF821

Down-regulated or lower (3):
ADH7, EHD1, FGA
